# DDX49

Organism: Homo sapiens
Source: CM4AI KOLF21J CRISPRi Gene Perturbation Atlas, Harmonizome

Up-regulated genes (257):
AADACL3 ABCG5 ADAMTSL5 AGO3 AHSG ALDH8A1 ALLC ALX4 ANXA2R AOAH ARG1 ARSI ATP6V1G2 BBX BCL2L15 BIRC3 BLNK C19orf67 C20orf204 C2orf78 C6orf163 C9orf57 CABLES1 CACFD1 CACNA1I
CALR3 CAPS CCDC83 CCDC87 CD22 CD86 CDKN2A CEACAM20 CEBPZOS CFAP119 CFAP141 CFAP299 CFAP45 CFP CH25H CLEC19A CLNK CLTRN CNBD1 CNGB3 CNTNAP4 COL11A2 CRLF2 CRYBA4 CRYGN
CSAG3 CSNK2A2 CUTA CXorf58 DDN DDX43 DEFB134 DEPDC4 DLGAP3 DLK2 DMBX1 DMC1 DNAI3 DRD1 DRD2 DUSP8 ECM1 EHD4 EMILIN3 EPO EPOP ERI2 ERVV-2 ETV7 F11
F2RL2 FABP6 FADS6 FAM181B FAM43B FAM90A1 FCER1G FCGR2A FGFBP1 FMO5 FMR1NB FNDC1 FOXP3 GABRD GCKR GDNF GDPD3 GJA9 GMCL2 GOLGA8N GPA33 GPR150 GPR151 GPR52 GPRC5D
GPT GREP1 GRIK1 GUCY2F HBA2 HBZ HEY1 HIF1AN HLF HORMAD2 HSD11B1L HSD17B7 HSPA12B HTATSF1 ICAM5 IGSF6 IHO1 IQCF1 ITGBL1 IZUMO3 KAT2B KCNH1 KCNJ11 KCNRG KIF27
KLHL31 KLHL35 KRT222 LCN10 LGR6 LITAFD LMNTD2 LRRC15 LRRC32 LRRC46 LRRC55 LRRD1 LRRIQ3 LTBP3 LYPLA1 MAB21L1 MCTS1 MEIOB MFSD6L MIMS2 MPIG6B MRPL11 MS4A13 MS4A6E MTNR1B
MUC1 MUC17 MUC19 MYO15A MYO9A NCOA6 NDUFA10 NECTIN4 NLRP3 NOBOX NPIPB15 NSG2 OBI1 OCM OPRL1 OR10G4 OR2AG1 OR2H2 OR8D4 OR9Q1 P2RX6 P3H4 PADI3 PADI4 PARP3
PARVG PATE2 PCDH12 PCDHB9 PCDHGA3 PDE7B PEBP4 PHIP PIRT PLA2G2C PLIN1 PRSS33 PRSS37 PTGDS QRFP RASA4 RASGRF1 RBM22 RELN RHBDD3 RNF113B RNF222 RORC RPGRIP1 RUMY3
SAMD11 SCNN1G SERPINB4 SFXN3 SH3TC2 SHE SLC25A20 SLC37A2 SLC39A4 SLC6A2 SLIT2 SMIM20 SPATA16 SPDYC SPINK2 SPOPL STRIT1 SUGP2 SUMF2 SYBU SYCE3 SYCP1 TAS1R3 TBC1D14 TCAP
TCF24 TCHH TEAD2 TEKTIP1 TICAM1 TIGIT TM4SF19 TMEM196 TMEM200B TMEM244 TMEM25 TMEM45B TMIE TMIGD2 TMSB15B TREH UBA7 UBE2L5 UQCRFS1 USP42 VPREB3 VSX2 VWA3B WASHC2C ZAR1L
ZDHHC21 ZNF165 ZNF224 ZNF580 ZNF592 ZNF628 ZNF831
